Phenylephrine (hydrochloride)_NCI-H460
Homo sapiens, Harmonizome dataset Tahoe Therapeutics Tahoe 100M Perturbation Atlas

Phenylephrine (hydrochloride) perturbation in NCI-H460 cell line (Tahoe Therapeutics)

Set type: drug perturbation
Association: gene-drug perturbation associations by differential expression of gene following drug perturbation
Measurement: gene expression by RNA-seq

Increased expression (100):
- CD55 (CD55 molecule (Cromer blood group))
- FN1 (fibronectin 1)
- FNDC3A (fibronectin type III domain containing 3A)
- ERRFI1 (ERBB receptor feedback inhibitor 1)
- SPAG9 (sperm associated antigen 9)
- STC1 (stanniocalcin 1)
- ATP2B1 (ATPase plasma membrane Ca2+ transporting 1)
- RASSF8 (Ras association domain family member 8)
- MCL1 (MCL1 apoptosis regulator, BCL2 family member)
- PDLIM5 (PDZ and LIM domain 5)
- NAMPT (nicotinamide phosphoribosyltransferase)
- ITPRID2 (ITPR interacting domain containing 2)
- ELL2 (elongation factor for RNA polymerase II 2)
- HERC4 (HECT and RLD domain containing E3 ubiquitin protein ligase 4)
- PDE3A (phosphodiesterase 3A)
- IFIT3 (interferon induced protein with tetratricopeptide repeats 3)
- CD109 (CD109 molecule)
- TNFAIP3 (TNF alpha induced protein 3)
- CANX (calnexin)
- AKAP13 (A-kinase anchoring protein 13)
- PDE4D (phosphodiesterase 4D)
- PGK1 (phosphoglycerate kinase 1)
- IFIH1 (interferon induced with helicase C domain 1)
- FMNL2 (formin like 2)
- ESYT2 (extended synaptotagmin 2)
- AUTS2 (activator of transcription and developmental regulator AUTS2)
- B2M (beta-2-microglobulin)
- WARS1 (tryptophanyl-tRNA synthetase 1)
- PDIA6 (protein disulfide isomerase family A member 6)
- BZW1 (basic leucine zipper and W2 domains 1)
- SLC2A3 (solute carrier family 2 member 3)
- PM20D1 (peptidase M20 domain containing 1)
- SMAD2 (SMAD family member 2)
- SOD2 (superoxide dismutase 2)
- TFPI2 (tissue factor pathway inhibitor 2)
- DNER (delta/notch like EGF repeat containing)
- GDA (guanine deaminase)
- CRIM1 (cysteine rich transmembrane BMP regulator 1)
- CXCL8 (C-X-C motif chemokine ligand 8)
- LAMC1 (laminin subunit gamma 1)
- OXSR1 (oxidative stress responsive kinase 1)
- LRRFIP1 (LRR binding FLII interacting protein 1)
- SRGAP1 (SLIT-ROBO Rho GTPase activating protein 1)
- USP9X (ubiquitin specific peptidase 9 X-linked)
- KYNU (kynureninase)
- NCAM1 (neural cell adhesion molecule 1)
- SFTPA2 (surfactant protein A2)
- DPP10 (dipeptidyl peptidase like 10)
- SLC16A6 (solute carrier family 16 member 6)
- PMAIP1 (phorbol-12-myristate-13-acetate-induced protein 1)
- TENT5A (terminal nucleotidyltransferase 5A)
- ZC3H11A (zinc finger CCCH-type containing 11A)
- CTSL (cathepsin L)
- ATP13A3 (ATPase 13A3)
- TBC1D8 (TBC1 domain family member 8)
- FNIP1 (folliculin interacting protein 1)
- ATP1B3 (ATPase Na+/K+ transporting subunit beta 3)
- USP34 (ubiquitin specific peptidase 34)
- TM4SF1 (transmembrane 4 L six family member 1)
- RGS2 (regulator of G protein signaling 2)
- TFPI (tissue factor pathway inhibitor)
- P4HA1 (prolyl 4-hydroxylase subunit alpha 1)
- RAB31 (RAB31, member RAS oncogene family)
- PCBP3 (poly(rC) binding protein 3)
- PDIA3 (protein disulfide isomerase family A member 3)
- BASP1 (brain abundant membrane attached signal protein 1)
- PICALM (phosphatidylinositol binding clathrin assembly protein)
- BMP6 (bone morphogenetic protein 6)
- PDGFA (platelet derived growth factor subunit A)
- SERPINE2 (serpin family E member 2)
- CHD1 (chromodomain helicase DNA binding protein 1)
- TGFBR1 (transforming growth factor beta receptor 1)
- COPA (coat protein complex I subunit alpha)
- KMT2C (lysine methyltransferase 2C)
- ITGA2 (integrin subunit alpha 2)
- SET (SET nuclear proto-oncogene)
- UBC (ubiquitin C)
- DDX60 (DExD/H-box helicase 60)
- TPM3 (tropomyosin 3)
- NPM1 (nucleophosmin 1)
- RSL1D1 (ribosomal L1 domain containing 1)
- CHL1 (cell adhesion molecule L1 like)
- BMERB1 (bMERB domain containing 1)
- SAMD4A (sterile alpha motif domain containing 4A)
- ZEB2 (zinc finger E-box binding homeobox 2)
- KMT2E (lysine methyltransferase 2E (inactive))
- PAG1 (phosphoprotein membrane anchor with glycosphingolipid microdomains 1)
- NR3C1 (nuclear receptor subfamily 3 group C member 1)
- IL6 (interleukin 6)
- SAR1A (secretion associated Ras related GTPase 1A)
- NT5C2 (5'-nucleotidase, cytosolic II)
- BNIP3L (BCL2 interacting protein 3 like)
- CCDC68 (coiled-coil domain containing 68)
- KDM6A (lysine demethylase 6A)
- TPM4 (tropomyosin 4)
- AKAP12 (A-kinase anchoring protein 12)
- APLP2 (amyloid beta precursor like protein 2)
- MYOF (myoferlin)
- CTBP2 (C-terminal binding protein 2)
- CNOT2 (CCR4-NOT transcription complex subunit 2)

Decreased expression (100):
GAPDH, HSP90AA1, CDH11, EFNA5, TMSB10, PSD3, FTL, MDM2, SPOCK1, RPLP1, TXNRD1, EEF2, NALF1, SMYD3, RPS6, MT2A, PDE10A, COL5A2, HSPD1, SLC7A11, GRAMD1B, RPS8, RPL23, PRKN, RPL26,
ASPH, ACTG1, CENPF, RPL35A, RPL37A, RPL9, LOC112694756, POLR2A, COL8A1, RPS19, RPS24, GNAS, NRCAM, RPL12, MAP1B, RPL13A, RPL19, RPL36, HSP90B1, MAML3, RPS29, ABCC2, RPL34, RPL37, RPL31,
RPS23, TRIO, ANTXR1, RPL5, PRDX1, RPS4X, TUSC3, RPL35, NFE2L2, RPS21, AKR1C1, RACK1, RPLP2, RPS14, ADARB2, RPL32, RPL17-C18orf32, LUC7L3, YBX1, RPS5, RPS20, AP1S3, S100A10, CENPE, ASPM,
SEMA3A, ATP5F1B, COL4A5, RPL27, FTH1, RPS17, PBX1, PALLD, NCOA7, RPL11, PKM, RPS15, RPLP0, RPL28, RPS12, HNRNPA2B1, SLC25A5, RPL38, PLCB1, PTGR1, CADM2, DOCK4, FLNA, SRGN, PRRC2B
